Organism: Homo sapiens
Source: Enrichr library RNAseq Automatic GEO Signatures Human
Set type: genes differentially expressed between conditions of a GEO RNA-seq study

Up-regulated or higher (250):
ABCC4, ABRACL, AC004556.1, AC083899.3, AC090498.1, ACADM, ACAT2, ACP1, ACSL5, ADH5, ADK, AL513523.1, AL513523.2, ALG14, APH1A, ASCC1, ATG3, ATG4C, ATP5F1A, ATP5MC2, BAZ1A, BPHL, BZW2, CARNMT1, CASP6,
CBX3, CCDC34, CCT4, CDK4, CENPS, CHEK1, CHRNA9, CLNS1A, CMTM3, CNDP2, CNN2, CNOT9, CNRIP1, COA6, COASY, COMMD4, COQ3, CPXM1, CSNK2B, CSRP2, CSTF1, CTNNBIP1, CTNNBL1, CXCL1, DDX50,
DEK, DERA, DHRS7, DNAJC15, DOK1, DPH5, DPM3, DUSP12, EHHADH, EIF2A, EIF2B2, EIF2S3, EIF3K, ELP4, EMG1, EMP2, EPSTI1, ERH, ERI1, EXOSC3, FAHD1, FAM204A, FBL, FBXO4, FKBP11,
GCSH, GGCT, GK, GNG11, GON7, GPR3, GPX7, GTF2H3, GTF3C3, GTPBP10, GUSBP5, HAUS1, HCG4P7, HDAC1, HMGB1, HMGN4, HOXD8, HSDL2, IFI35, IFT81, IFTAP, INTS14, KDELR1, LARP7, LDHB,
LIMS4, LRFN4, LRP11, LSM2, LYSET, MAGEH1, MAGOH, MCTS1, MCUB, MED20, METAP2, MRPL1, MRPL10, MRPL16, MRPL22, MRPL3, MRPL30, MRPS10, MRPS16, MRPS21, MRPS22, MRPS24, MRPS9, MT1M, MYG1,
MYL6B, MYO1F, MZT2A, NAT14, NDUFAF2, NDUFB11, NDUFC2-KCTD14, NDUFS3, NME6, NMI, NOB1, NOX4, NSA2, NSMCE4A, NUP107, NUP37, NUP54, OXCT1, P4HA3, PCLAF, PDE4B, PDIA5, PHB2, PHTF1, PI4K2B,
PIGC, PITPNC1, PLGRKT, PLPP4, PLSCR1, POLR1H, POLR2G, POU2F2, PPP2R3C, PPP3CA, PPP5C, PPT1, PRPS2, PRTFDC1, PSIP1, PSMB7, PSME2, PSMG2, PWP1, PXMP2, PYURF, QARS, RAB27A, RAD51D, RALA,
RBBP4, RBMX2, RFXANK, RHBDL2, RMI1, RP11-864I4.1, RPF2, RPL27, RPL36A, RPL36AL, RPS21, RPS27A, RPS29, RPS7, RSBN1L, RUNX2, RWDD2B, SAMM50, SANBR, SCG5, SDHAF3, SEC11A, SENP1, SEPTIN6, SERF1A,
SERF1B, SF3B5, SFXN5, SH3KBP1, SLC25A15, SLC25A40, SLC50A1, SMOX, SNAI1, SNRPB2, SNRPD2, SSR2, STOML2, SUPT3H, SUPT4H1, TAF6, TAF9, TAF9B, TATDN1, TBL1X, TDP1, TDP2, TIMCC, TIMM9, TMEM101,
TMEM126B, TMEM204, TMEM218, TMSB15B, TOMM22, TOR3A, TRDMT1, TRMT5, TRUB2, TSFM, TSN, TTLL1, UBALD2, UBE2L6, UBL4A, UPF3B, USP16, VPS35L, WASHC3, WIPF1, WNT7B, ZC2HC1C, ZMAT5, ZNF22, ZNF579

Down-regulated or lower (250):
ABCA2, ABCA3, ABCC10, ABI3BP, AC004980.7, ADAMTS1, ADCY6, AF011889.5, AFF4, AGO2, AHDC1, AHNAK, AHR, AJM1, AKAP9, AL034550.1, AL513122.1, ALDH5A1, ALPK3, ANKRD17, ANKRD52, ANKS6, ANTXR2, AP1G2, ARHGAP23,
ARHGAP45, ARHGEF17, ARRDC1, ASH1L, ATP1A2, ATP2B1, BIRC6, BMS1P1, BRWD1, CAMKK2, CENPT, CEP104, CEP170B, CFAP97D1, CHD6, CLN8, CNNM3, COX19, CPA4, CPEB2, CRIM1, CTD-2514C3.1, CTD-2616J11.11, CTIF, CYP2U1,
DENND3, DGKQ, DHCR7, DICER1, DMXL1, DNAH1, DNM1P46, DNM1P51, DOCK6, DOP1A, DYNC1H1, DYRK1B, EFNB1, EHD1, EHMT1, ENTPD4, EP300, ERCC6, EVI5L, EXOC6B, FAM86FP, FAM89B, FASN, FIGN, FSCN2,
GALNT7, GBF1, GGA3, GIGYF2, GOLGA8R, GOLGB1, GPATCH2L, GPC1, GSK3B, GTF3C1, HCN2, HDAC9, HEATR5A, HECTD4, HERC2, HES6, HSPG2, HTR2A, HUWE1, IDS, IFITM10, IGF2R, IGSF8, INPP4A, IQSEC1,
ITPRID2, ITSN2, JUP, KDM4B, KIAA0232, KIAA0319L, KIF28P, KIF3A, KLHL21, KLHL29, KMT2C, KMT2D, LAMA2, LASP1NB, LFNG, LGALS2, LMNTD2, LRRC37A3, LYST, MACF1, MAF, MAN2A2, MAP2, MAP2K7, MAST3,
MATCAP2, MDGA1, MDN1, MECP2, MEF2D, METTL27, MICAL3, MROH7, MTMR3, MYCBP2, MZF1, NBEAL1, NBPF10, NCDN, NFAT5, NOTCH2, NOTCH2NLA, NOXA1, NPIPB5, NPTXR, PACS2, PARD3B, PCDHGA4, PCDHGA7, PDE5A,
PDPK1, PDZD8, PEAK1, PIEZO1, PIK3CB, PKD1, PLAAT3, PLEC, PLEKHM3, PLXNA3, PLXNB1, PLXNB2, POM121, PPP1R12C, PPP1R16A, PRR5-ARHGAP8, PRSS23, RAB11FIP3, RAI1, RALGAPB, RAMP1, RAPH1, RBM6, RC3H1, RDH5,
RGS11, RHBDF1, RNF141, RNF38, RNF44, RP11-106M3.2, RP11-1212A22.1, RP11-274B21.1, RP11-274B21.3, RP11-411B6.6, RP11-435I10.4, RP11-611L7.2, RP11-958N24.1, SAMD9L, SBF1, SCN8A, SEMA3C, SH3RF1, SLC12A4, SLC16A8, SLC23A2, SLC2A12, SLC38A10, SLC4A7, SLITRK5,
SMG1P2, SNAPC4, SOX8, SPTAN1, SRCAP, SREBF2, STAG3, SYNGR2, SYNPO, SYT7, TACC2, TAOK2, TBC1D10C, TBC1D24, TBC1D9B, TCAF1P1, TIMP3, TMEM245, TNFRSF9, TNFSF12-TNFSF13, TNK2, TNXB, TOM1L2, TRRAP, TUBGCP6,
UBR3, UBR4, UNC119, UNC13D, USP9X, UTRN, VPS13A, WDFY3, WDR7, WDR90, WDTC1, WNK1, ZBTB40, ZFC3H1, ZFPM1, ZMIZ2, ZNF160, ZNF439, ZNF469, ZNF483, ZNF8-ERVK3-1, ZNF853, ZSWIM3, ZYG11B, ZZEF1

Gene list: Suv4-20 Frataxin Friedreich Ataxia GSE145115 2
Study: GSE145115
